Organism: Homo sapiens
Source: Harmonizome dataset CM4AI KOLF21J CRISPRi Gene Perturbation Atlas
Set type: gene perturbation
Association: gene-gene perturbation associations by differential expression of gene A following perturbation of gene B
Measurement: gene expression by RNA-seq

Increased expression (214):
IL36G COQ10B ADGRE3 ZNF207 GNLY TNFRSF6B TRIM15 WNT3A TMEM151A HES3 TNFSF15 ROBO4 USP26 CPED1 SRL FAM90A26 COL20A1 LURAP1L SELPLG SPOCK2 LRRD1 SLC6A7 FAM167B HSD3B7 ADH1A
LGR5 HBM TREML2 ATOH8 RASSF6 BMP5 KLLN HMX3 CSNK2A3 TSNARE1 KYNU KCNE1 GABRA6 SHCBP1L GPR22 THRSP TRPV5 NOTUM USP50 GMFG SH3RF2 SHISA7 EVPL SLC35D3 NHERF4
GBP7 GBP3 AANAT CAPN3 MGAM FMO3 PKD2L1 CEACAM8 CYP2C9 ANO3 NECTIN4 VSIR PNMA8C CFAP97D2 SMIM45 MINDY4B DNAAF6 CIBAR1 TEKTIP1 LORICRIN SEPTIN9 CCN3 TMPRSS6 TMPRSS5 FAM186A
PRR18 KLRF1 SLAMF1 CIMIP4 SIM2 LRIT3 CXCL16 CIDEB GOLGA6L4 S100G CNTFR CYLC1 DOK7 TBX10 MROH5 DLK2 IL16 GDF7 ZAR1L LRRC3C TACR2 CCDC17 PRR15L POF1B RGS4
HIGD2B AQP6 CLRN2 GCOM1 ANKRD63 KLF1 CDC20B LRRC43 MOS PRAM1 RIBC1 TRIM7 GNG8 HS3ST6 PCDHGB1 GAL3ST2 FNDC8 CTSS PLAC8 C2CD4D FOXE1 ZNF425 LY96 KCNV1 LRRC19
SIRPD PATE4 EMP1 RBM24 TRIM55 SLC11A1 SLC6A12 CDH19 APOC2 DLX3 DMRT1 ALDH3B1 MAB21L2 SLC31A2 PLGLB1 GAD1 VPREB3 C5orf46 DLEC1 STOML3 SLC36A2 SH3KBP1 CDCP2 GPR17 TMEM52B
LRRC24 FXYD3 SPAG6 CLCF1 TXNDC11 PANO1 FGF9 BTBD19 DHRS9 GAD2 DNAH8 STRC ZPLD1 BCAS1 RASA4 APOL1 KCNH3 ZNF534 POTEA ACTR3C CMPK2 IGIP TSKS A1CF ADCY4
TGM7 BOC CLEC18B TGM1 SMPD3 SV2C C18orf54 POLR2H TRIP10 CHTF8 SLC35B4 MEIOB GRIN3B CNN2 E4F1 SPOP CDK8 SERF2 TLE5 RPS27L ARHGAP30 CDK9 VAT1L ST3GAL6 SLC12A5
PCDHA5 SLC35E1 MRPS35 RCCD1 SF3A2 TMEM187 TRIM22 LIN54 MEGF8 ANKS3 TOR1AIP1 ELAC1 C4orf33 ZNF219

Decreased expression (112):
RCSD1, F11, SMAD9, NFKBIA, DPP7, PBXIP1, STARD10, SLC25A14, SZRD1, GGNBP2, CBR3, CSRP2, L3HYPDH, TPH2, USP21, SYCP2L, OSBPL7, CCDC142, PROX1, SLC2A4, ZNF77, RO60, MYORG, PLD6, SLC66A1,
PSMD14, GALNT17, ALG3, MAP2K5-DT, CCDC175, GMCL1, ATRIP, IQUB, PCDHGB6, RPS20, ZCCHC9, WFS1, GDAP1, PHEX, MSRB2, ATP6V1G1, MUCL3, PEAR1, RAB36, SLC16A6, POLR2J2, ISG20, CD200R1L, TERB1, CNGA4,
HLF, CD79B, CCR6, TNFRSF18, DNAAF19, SNX4, SLC9C2, ABCG8, PTGDR, EFCAB12, POTEJ, EBF1, AKR7A3, SPTBN5, AMDHD1, ITGA11, TNFSF9, MYL5, CXCR5, GADL1, EPB41L3, KCNE2, PKN3, TUBA8, GNRHR,
C11orf42, NCCRP1, CYP2J2, ZNF429, PLEKHF1, SEC61B, RFESD, ENOX1, FBXW10B, PPID, RELL2, CLBA1, AP5M1, MITF, FXN, SLC5A10, TAGLN3, SPTSSA, KHDC4, RAPGEF5, RNF214, ASL, DERL3, RPS6KA4, GFRA1,
LDHAL6A, RGP1, METTL17, WDR45B, POLR2C, NFATC3, MDN1, IGSF1, SYNRG, CTBP1, SAPCD2, ARL2BP

Set: MPC1
mitochondrial pyruvate carrier 1. The protein encoded by this gene is part of an MPC1/MPC2 heterodimer that is responsible for transporting pyruvate into mitochondria. The encoded protein is found in the inner mitochondrial membrane. Defects in this gene are a cause of mitochondrial pyruvate carrier deficiency. Several transcript variants, some protein coding and one non-protein coding, have been found for this gene. [provided by RefSeq, Aug 2012] (NCBI Entrez Gene Database, 51660)
